Organism: Homo sapiens
Source: Enrichr library LINCS L1000 Chem Pert
Set type: genes differentially expressed after treatment with a drug or compound
Resource: https://clue.io/

Up-regulated or higher (73):
- ACKR3 (atypical chemokine receptor 3)
- BASP1 (brain abundant membrane attached signal protein 1)
- BAZ2B (bromodomain adjacent to zinc finger domain 2B)
- BCAM (basal cell adhesion molecule (Lutheran blood group))
- BTG1 (BTG anti-proliferation factor 1)
- CAV2 (caveolin 2)
- CCN2 (cellular communication network factor 2)
- CCNG2 (cyclin G2)
- CDC42EP3 (CDC42 effector protein 3)
- CDKN1B (cyclin dependent kinase inhibitor 1B)
- CEACAM5 (CEA cell adhesion molecule 5)
- CEACAM6 (CEA cell adhesion molecule 6)
- CEP68 (centrosomal protein 68)
- CPS1 (carbamoyl-phosphate synthase 1)
- CRIM1 (cysteine rich transmembrane BMP regulator 1)
- CSGALNACT1 (chondroitin sulfate N-acetylgalactosaminyltransferase 1)
- CYBA (cytochrome b-245 alpha chain)
- DNAJB4 (DnaJ heat shock protein family (Hsp40) member B4)
- DUSP4 (dual specificity phosphatase 4)
- DUSP6 (dual specificity phosphatase 6)
- EAPP (E2F associated phosphoprotein)
- EFNA1 (ephrin A1)
- EFNB2 (ephrin B2)
- F2RL1 (F2R like trypsin receptor 1)
- FEZ2 (fasciculation and elongation protein zeta 2)
- GPC4 (glypican 4)
- HMGCS2 (3-hydroxy-3-methylglutaryl-CoA synthase 2)
- IGF1R (insulin like growth factor 1 receptor)
- IGFBP7 (insulin like growth factor binding protein 7)
- INHBB (inhibin subunit beta B)
- IRS2 (insulin receptor substrate 2)
- JAG1 (jagged canonical Notch ligand 1)
- KRCC1 (lysine rich coiled-coil 1)
- LEPR (leptin receptor)
- LXN (latexin)
- MARCHF6 (membrane associated ring-CH-type finger 6)
- MET (MET proto-oncogene, receptor tyrosine kinase)
- MSRB2 (methionine sulfoxide reductase B2)
- MTUS1 (microtubule associated scaffold protein 1)
- NR1D2 (nuclear receptor subfamily 1 group D member 2)
- NR3C1 (nuclear receptor subfamily 3 group C member 1)
- OLR1 (oxidized low density lipoprotein receptor 1)
- PAN2 (poly(A) specific ribonuclease subunit PAN2)
- PDGFD (platelet derived growth factor D)
- PDK4 (pyruvate dehydrogenase kinase 4)
- PHYH (phytanoyl-CoA 2-hydroxylase)
- PIK3IP1 (phosphoinositide-3-kinase interacting protein 1)
- PLK2 (polo like kinase 2)
- PLVAP (plasmalemma vesicle associated protein)
- PRSS23 (serine protease 23)
- PTER (phosphotriesterase related)
- RBKS (ribokinase)
- RGS5 (regulator of G protein signaling 5)
- RTN2 (reticulon 2)
- S100P (S100 calcium binding protein P)
- SELE (selectin E)
- SERF2 (small EDRK-rich factor 2)
- SH3BGRL (SH3 domain binding glutamate rich protein like)
- SLC1A1 (solute carrier family 1 member 1)
- SLC2A10 (solute carrier family 2 member 10)
- SORL1 (sortilin related receptor 1)
- SPRY1 (sprouty RTK signaling antagonist 1)
- TFF1 (trefoil factor 1)
- TFF3 (trefoil factor 3)
- TFPI (tissue factor pathway inhibitor)
- TGFBR2 (transforming growth factor beta receptor 2)
- TGIF1 (TGFB induced factor homeobox 1)
- TM9SF3 (transmembrane 9 superfamily member 3)
- TNFRSF21 (TNF receptor superfamily member 21)
- TXNIP (thioredoxin interacting protein)
- UGCG (UDP-glucose ceramide glucosyltransferase)
- VAMP8 (vesicle associated membrane protein 8)
- YPEL5 (yippee like 5)

Down-regulated or lower (51):
LRRC15, NFATC3, SDC1, SCARB1, MMP11, MLLT11, IGL, SPON1, DLK1, SRP72, AEBP1, MMP9, MMP12, DDIT4, KRT16, ELOVL6, TF, DCN, TFRC, MYBL2, GCH1, COL6A2, BTG3, FADS1, PRKCB,
FGFR3, RAB31, LAMP5, RBP1, CKB, TMEM45A, MAGEA3, SCD, CHN1, SERPINB3, ENO2, CD44, BNIP3, CHI3L1, GPM6A, LY6D, HOPX, DBI, FASN, NOP56, PDGFRA, NHERF1, TMEM158, RGS1, GAL,
SLC5A6

Set: LJP006 PC3 24H-sirolimus-0.37
